# bronchopulmonary dysplasia UMLS CUI-C0006287 human GSE8586 sample 919

Organism: Homo sapiens
Source: Enrichr library Disease Perturbations from GEO
Set type: genes differentially expressed in disease samples or models against controls
Resource: http://www.ncbi.nlm.nih.gov/geo/

Up-regulated or higher (305):
RPL37, FBXL3, SEC61G, YBX3, EGFL6, SNRPG, EDIL3, RPL36A, PSMA4, NARS1, RPL23A, YWHAG, ID2B, RPL7, BCHE, FAM13B, DCN, KRT10, OSMR, TSPAN13, RABGAP1, HSD17B6, MYL6, RPL6, HBA1,
CAPN2, COXFA4, CPE, DAD1, NDUFAB1, RPL30, SEC31A, RPS15A, TIMP3, RAB9B, PFN1, MT-CO3, SEPTIN7, IGFBP6, CYFIP2, CCDC152, PTPRO, LGALS3, STARD4, DPM1, AOC3, MT-ND4, RPS25, RPL10, UQCRB,
KRT6A, MT-ND2, NOTCH2NLA, FHL2, NBPF10, MORF4L2, SON, HMGN3, CXCL14, MIR100HG, CKB, SNORD114-3, KCTD12, CDK2AP1, S100A10, SUMO2, DPYSL2, NUMBL, NORAD, DSP, MICU2, TUSC1, TBCA, RPL39, MLLT11,
COL4A1, HSPA5, CRISPLD2, RPSA, RPL5, LDHA, QNG1, VGLL3, NACA4P, HBB, SORBS1, PPP1R3C, KRT6B, EEF1A1P9, RAB23, MRFAP1, UBB, NPIPB5, COL5A2, GASK1B, SLC40A1, COX6C, VEGFA, STARD7, ARMCX6,
EEF1D, ZNF160, S100A6, POGLUT2, GH1, NCKAP1, HMGB1, LAPTM4A, FLNC, MT-ATP6, RPL14, CARMN, RPL26, ATP5MK, CUTA, ANXA8, RPL23, NME1, NBPF9, COL3A1, RPL34, HSP90AA1, DDX5, PLOD2, RPL36AL,
LUC7L3, CCDC3, DYNLL1, CLEC3B, SPRR1B, RPL9, CMBL, MATR3, CTNNB1, RCN1, ADAM9, ILK, RPL38, GBE1, RPS21, PPP1R12A, TUBA1A, COL6A3, RPS27A, LOC100128868, SERPINE2, SNHG16, NPIPB3, PKD1P1, HIF1A,
KRT14, COL16A1, CHURC1, CHSY1, RPL27, KRT6C, MYH11, PMS2P9, KRT5, RPL41, ATP5F1E, ALDOA, FTX, EIF3E, RPL11, ITGAV, HNRNPA2B1, RPS24, DCAF6, RPL24, HIGD1A, ITIH3, S100A2, HOXC6, CNBP,
RPS4X, CKAP4, DDX39B, SNHG6, GUCY1A1, FABP5, TXN, SFN, NBPF12, LHFPL6, NOP10, CSHL1, TMA7, SCRG1, MRPL33, RPL21, HOXC4, RPS7, WSB1, DARS1, ATP8B1, KIAA0894, SLC38A2, PRDX6, NBPF15,
NOP53, POLR2G, COX7A2, RPS20, LBR, UBA52, RPS29, ATF4, DLK1, RPS15, MSMO1, FBLN2, NEK7, MEST, COL15A1, LUM, IGFBP4, MBNL1-AS1, HBG2, RPS14P3, PTMA, NIBAN1, PDE4C, MT-CO2, DPT,
HNRNPA3, RPS17, ERH, HNRNPU, LOC399491, IRF2BPL, RPL10A, LTBP1, NBPF11, PEG3, TUBB6, ADIRF, TGFBI, HMGN1, FERMT2, RPL22, INHBA, TOMM7, NME1-NME2, FAM85A, PARK7, RPL31, EIF3CL, CHRDL2, ATP5PF,
LOC728825, PFDN5, CSH2, ACTG2, AP3S1, SPARCL1, MEG3, RPS19, TMEM45A, LAMP1, STOM, RPS13, COL1A2, WDR11, CSH1, NBPF1, CDIPT, CRIP1, CLK1, MIR22HG, NOP58, CSRP1, FDCSP, MORC4, CTSL,
KRT13, MEG8, NDUFS6, HNRNPA1, AOPEP, HSPA1A, PLS3, MT-ND3, FAU, HNRNPH1, EEF1B2, MBNL1, RPS23, RAB13, C19orf33, MSANTD2, RPL35, NPTN, ZNF721, PCP4, TPM2, KRT17, SRP9, RPS4Y1, ATP5ME,
RAP1B, AGL, FTH1P5, ACTA2, HNRNPA1P10

Down-regulated or lower (295):
ABHD17A, ACTA1, ACTB, ACTC1, ACTG1, ACTN1, ACTN4, ADIPOR1, AHSP, ALOX5AP, ANXA2P2, ANXA6, ARHGDIB, ARPC2, ATF3, ATP2B4, B2M, BEX3, BGN, BLVRB, BNIP3L, BPGM, BTG1, BTG2, C12orf57,
C12orf75, C19orf53, C3, CALM1, CAP1, CAP2, CARM1, CAT, CAV1, CAVIN1, CCL2, CCN1, CCN2, CCN3, CCNDBP1, CCNI, CD81, CD99, CEBPB, CEBPD, CGNL1, CITED2, CLIC1, CLIC4, CLSTN1,
COL11A1, COL18A1, COL1A1, COL4A2, COLCA1, CRYAB, CSRNP1, CSRP2, CTHRC1, CXCL1, CXCL2, CXCL6, CXCL8, CYB5R3, DAP, DCAF12, DDIT4, DEFA3, DES, DSTN, DUSP1, ECRG4, EEF1G, EEF2, EGR1,
EIF3D, ELN, F13A1, FAS, FBLIM1, FBLN5, FBN1, FHL1, FILIP1L, FKBP5, FLNA, FMOD, FN1, FOS, FOSB, FTH1, FTL, FXYD1, FXYD6, GABARAP, GABARAPL2, GAPDH, GDI1, GLIPR2, GLUL,
GNAS, GPD1L, GPX1, GYPC, H19, H3-3B, H3P6, HBE1, HBZ, HEMGN, HK1, HLA-A, HLA-B, HLA-C, HLA-DRB1, HSP90AB1, HSPA2, HSPB1, HSPG2, HTRA1, IER2, IER3, IFITM2, IFITM3, IGF2,
IGFBP2, IGFBP7, IL33R, IL6, IRAG1, IRS2, ITGA5, ITM2C, JTB, JUN, JUNB, JUND, KCNMB1, KDELR2, KLF6, LAPTM5, LASP1, LEFTY2, LMNA, LMOD1, LOC100505584, LOC100505937, LOC100507328, LOXL1, LYZ,
MAGED1, MALAT1, MAP1B, MARVELD1, MCEMP1, MFAP5, MGP, MIF, MIR1244-3, MKRN1, MPP1, MRPS6, MSRB3, MT-CO1, MT1E, MT1H, MT1HL1, MT1X, MT2A, MXRA7, MYH9, MYL9, MYLIP, NAMPT, NCOA4,
NFKBIA, NFKBIZ, NOL12, NXN, ODC1, OGN, OLFML2B, OLFML3, OPHN1, P2RX1, P4HB, PABPC1, PABPC3, PALLD, PALM2AKAP2, PARM1, PCBP1, PDLIM1, PDLIM3, PEA15, PJA2, PKIG, PLIN2, PLN, POSTN,
PPDPF, PPIA, PPP1CB, PPP1R15A, PTMAP5, PTX3, PXDN, R3HDM4, RAB2B, RAB31, RACK1, RAI14, RASL12, RASSF3, RGS2, RGS5, RHOA, RHOB, RHOG, RPL13, RPL13A, RPL13AP6, RPL18AP3, RPL19, RPL27A,
RPL37A, RPL7A, RPLP0, RPLP0P6, RPS12, RPS2, RPS26, RRAS, RTL8C, S100A12, S100A8, S100A9, SBDS, SDC2, SDC4, SEC13, SELENOM, SELENOW, SERPINE1, SERPINH1, SGK1, SIK1, SLC25A39, SLC25A5, SLC25A6,
SNCA, SNORA71B, SOD2, SOD3, SORBS2, SRGN, SSR4, STAT3, STRADB, SULT1E1, SYTL2, TAGLN, TCEAL3, TCEAL4, TENT5B, TENT5C, TFRC, TGFB1I1, TGM2, TIMP1, TMEM158, TMSB10, TMSB4X, TNFAIP3, TOB1,
TPM1, TPT1, TRIM4, TSC22D1, TSC22D3, TUBB, TXNIP, UBC, UQCRFS1, VCAM1, VCAN, VCL, VIM, VMP1, WDR83OS, YBX1, ZBTB16, ZFAS1, ZFP36, ZYX

Study: GSE8586
